Gene list: MGS1281 Murine heart pan PPAR agonist 20mgkg v untreated GSE31561
Species: Mus musculus
Database: Enrichr library SysMyo Muscle Gene Sets
Study: GSE31561
Set type: genes differentially expressed in disease samples or models against controls
Resource: http://sys-myo.rhcloud.com/

Up-regulated or higher (171):
1810055G02Rik, 2410006H16Rik, 4930552P12Rik, Abcc3, Abcf1, Abcg1, Acacb, Ackr5, Acot1, Acox1, Acsl1, Acsl3, Adgrl4, Adipor2, Adss1, Agt, AI839979, Aqp7, Atg13, Atp2a3, Bop1, Btg2, Btnl9, Bysl, C5ar1,
Ca4, Ccl9, Ccno, Ccnyl1, Cd300lg, Cebpg, Ch25h, Chgb, Chrna2, Cirbp, Cish, Cited1, Cks1b, Cldn5, Clec4f, Clec4n, Clic5, Cnnm4, Comt, Coq10a, Cpt2, Crppa, Cry1, Dbil5, Ddx56,
Ddx59, Depdc7, Depp1, Des, Dhx32, Eci2, Efhd2, Egr2, Eif1a, Enc1, Ercc1, Fads3, Fem1b, Galnt18, Gas2l3, Gdap2, Gdf15, Git1, Gm20632, Gpihbp1, Gpr160, Gpr35, Gtf2f1, Gtpbp4, H4c1,
H4c8, Hck, Hemk2, Hexim1, Hmox1, Hsd17b11, Hsp25-ps1, Hspa2, Hspb7, Iba57, Igsf6, Il4ra, Ints4, Kank3, Kctd6, Ldlr, Limd1, Lonrf3, Lpcat3, Lrp11, Lrrc2, Lrrc59, Lzts1, Mcu, Mgll,
Mlycd, Mmp14, Mpeg1, Mtmr9, Mylip, Myo1c, Nanos1, Nfe2l2, Noa1, Myc, Nrip3, Nt5e, Pcdh8, Pdlim5, Pik3r5, Pla2g7, Plat, Plpp1, Pnmt, Pou3f1, Ppp1r13l, Prmt2ip, Ptger4, Ptgs2, Ptx3,
Rab20, Rcan1, Retsat, Rflnb, Rmp64, Zfp36, Rnf145, Rnf19b, Rrad, Rrp12, Rspo1, Scarb1, Sdk2, Sema3g, Sesn2, Sesn3, Sik1, Slc1a4, Slco2b1, Snn, Socs3, Spout1, Sptlc2, Srebf1, St8sia1,
Stat3, Synpo2l, Syt12, Taf4b, Tex30, Timm10, Timp1, Tmem203, Tnc, Tnfrsf12a, Tnfrsf1a, Trib3, Tyrobp, Uck2, Ucp2, Usp6nl, Utp18, Wasf1, Wfdc17, Yrdc, Zswim6
